Organism: Homo sapiens
Source: Harmonizome dataset Tahoe Therapeutics Tahoe 100M Perturbation Atlas
Set type: drug perturbation
Association: gene-drug perturbation associations by differential expression of gene following drug perturbation
Measurement: gene expression by RNA-seq

Increased expression (100):
- FN1 (fibronectin 1)
- COL6A3 (collagen type VI alpha 3 chain)
- IGFBP3 (insulin like growth factor binding protein 3)
- NKAIN3 (sodium/potassium transporting ATPase interacting 3)
- MYH9 (myosin heavy chain 9)
- GBE1 (1,4-alpha-glucan branching enzyme 1)
- SERPINE1 (serpin family E member 1)
- SPARC (secreted protein acidic and cysteine rich)
- SOD2 (superoxide dismutase 2)
- FNDC3B (fibronectin type III domain containing 3B)
- CXCL8 (C-X-C motif chemokine ligand 8)
- SPOCK1 (SPARC (osteonectin), cwcv and kazal like domains proteoglycan 1)
- CD44 (CD44 molecule (IN blood group))
- FBN1 (fibrillin 1)
- HIVEP2 (HIVEP zinc finger 2)
- KCNMA1 (potassium calcium-activated channel subfamily M alpha 1)
- CADM1 (cell adhesion molecule 1)
- CDH13 (cadherin 13)
- EEF2 (eukaryotic translation elongation factor 2)
- PLEC (plectin)
- COL5A1 (collagen type V alpha 1 chain)
- HSPA8 (heat shock protein family A (Hsp70) member 8)
- PLOD2 (procollagen-lysine,2-oxoglutarate 5-dioxygenase 2)
- LOC112694756 (uncharaterized LOC112694756)
- GOLGB1 (golgin B1)
- APP (amyloid beta precursor protein)
- COL3A1 (collagen type III alpha 1 chain)
- COL6A2 (collagen type VI alpha 2 chain)
- TGFBI (transforming growth factor beta induced)
- ASAP1 (ArfGAP with SH3 domain, ankyrin repeat and PH domain 1)
- NAV2 (neuron navigator 2)
- FNIP1 (folliculin interacting protein 1)
- EXT1 (exostosin glycosyltransferase 1)
- ZSWIM6 (zinc finger SWIM-type containing 6)
- ATP2B4 (ATPase plasma membrane Ca2+ transporting 4)
- TNFAIP3 (TNF alpha induced protein 3)
- SDC2 (syndecan 2)
- NALF1 (NALCN channel auxiliary factor 1)
- SEMA5A (semaphorin 5A)
- VCAN (versican)
- PSD3 (pleckstrin and Sec7 domain containing 3)
- MYO10 (myosin X)
- BNIP3L (BCL2 interacting protein 3 like)
- ZBTB20 (zinc finger and BTB domain containing 20)
- EGFR (epidermal growth factor receptor)
- LAMC1 (laminin subunit gamma 1)
- POTEF (POTE ankyrin domain family member F)
- MMAB (metabolism of cobalamin associated B)
- FAT1 (FAT atypical cadherin 1)
- RPL3 (ribosomal protein L3)
- SDC4 (syndecan 4)
- ANO6 (anoctamin 6)
- FTH1 (ferritin heavy chain 1)
- SLC39A14 (solute carrier family 39 member 14)
- RND3 (Rho family GTPase 3)
- LPP (LIM domain containing preferred translocation partner in lipoma)
- P4HB (prolyl 4-hydroxylase subunit beta)
- PPP1R15A (protein phosphatase 1 regulatory subunit 15A)
- ANXA1 (annexin A1)
- ITPR3 (inositol 1,4,5-trisphosphate receptor type 3)
- ARRDC3 (arrestin domain containing 3)
- PICALM (phosphatidylinositol binding clathrin assembly protein)
- GLIS3 (GLIS family zinc finger 3)
- HSPA1A (heat shock protein family A (Hsp70) member 1A)
- HSPA1B (heat shock protein family A (Hsp70) member 1B)
- SP100 (SP100 nuclear body protein)
- PDIA6 (protein disulfide isomerase family A member 6)
- CMIP (c-Maf inducing protein)
- HDAC9 (histone deacetylase 9)
- NEK10 (NIMA related kinase 10)
- XYLT1 (xylosyltransferase 1)
- TMSB4X (thymosin beta 4 X-linked)
- BRD2 (bromodomain containing 2)
- PGM3 (phosphoglucomutase 3)
- EDIL3 (EGF like and discoidin domains 3)
- GADD45B (growth arrest and DNA damage inducible beta)
- YWHAG (tyrosine 3-monooxygenase/tryptophan 5-monooxygenase activation protein gamma)
- JUN (Jun proto-oncogene, AP-1 transcription factor subunit)
- MLF1 (myeloid leukemia factor 1)
- ABI3BP (ABI family member 3 binding protein)
- ATXN1 (ataxin 1)
- NFATC2 (nuclear factor of activated T cells 2)
- BHLHE40 (basic helix-loop-helix family member e40)
- CTNNA1 (catenin alpha 1)
- MSN (moesin)
- MBNL1 (muscleblind like splicing regulator 1)
- SQSTM1 (sequestosome 1)
- MAGI2 (membrane associated guanylate kinase, WW and PDZ domain containing 2)
- ARIH1 (ariadne RBR E3 ubiquitin protein ligase 1)
- JARID2 (jumonji and AT-rich interaction domain containing 2)
- STC2 (stanniocalcin 2)
- ITGA5 (integrin subunit alpha 5)
- HYOU1 (hypoxia up-regulated 1)
- CALU (calumenin)
- TTC3 (tetratricopeptide repeat domain 3)
- RPL4 (ribosomal protein L4)
- FLNA (filamin A)
- ZEB1 (zinc finger E-box binding homeobox 1)
- SLC5A3 (solute carrier family 5 member 3)
- MACF1 (microtubule actin crosslinking factor 1)

Decreased expression (100):
- GAPDH (glyceraldehyde-3-phosphate dehydrogenase)
- COL1A1 (collagen type I alpha 1 chain)
- HSPA5 (heat shock protein family A (Hsp70) member 5)
- MT2A (metallothionein 2A)
- VIM (vimentin)
- PTMA (prothymosin alpha)
- TMSB10 (thymosin beta 10)
- ATP13A3 (ATPase 13A3)
- NDRG1 (N-myc downstream regulated 1)
- TFPI (tissue factor pathway inhibitor)
- RRBP1 (ribosome binding protein 1)
- FTL (ferritin light chain)
- IER3 (immediate early response 3)
- LGALS1 (galectin 1)
- RPL35A (ribosomal protein L35a)
- KLF7 (KLF transcription factor 7)
- HMGA2 (high mobility group AT-hook 2)
- RPLP1 (ribosomal protein lateral stalk subunit P1)
- KMT2E (lysine methyltransferase 2E (inactive))
- ELL2 (elongation factor for RNA polymerase II 2)
- STC1 (stanniocalcin 1)
- RPS8 (ribosomal protein S8)
- PAPPA (pappalysin 1)
- RTN4 (reticulon 4)
- WSB1 (WD repeat and SOCS box containing 1)
- RPL11 (ribosomal protein L11)
- ZNF292 (zinc finger protein 292)
- ANXA2 (annexin A2)
- LMAN1 (lectin, mannose binding 1)
- TIMP3 (TIMP metallopeptidase inhibitor 3)
- HSP90B1 (heat shock protein 90 beta family member 1)
- PDE4D (phosphodiesterase 4D)
- S100A9 (S100 calcium binding protein A9)
- RPLP2 (ribosomal protein lateral stalk subunit P2)
- TM4SF1 (transmembrane 4 L six family member 1)
- AKAP12 (A-kinase anchoring protein 12)
- CAVIN1 (caveolae associated protein 1)
- RBM39 (RNA binding motif protein 39)
- NAMPT (nicotinamide phosphoribosyltransferase)
- HMGA1 (high mobility group AT-hook 1)
- RPL23 (ribosomal protein L23)
- RPS6 (ribosomal protein S6)
- ERRFI1 (ERBB receptor feedback inhibitor 1)
- CALM2 (calmodulin 2)
- MARCHF6 (membrane associated ring-CH-type finger 6)
- MARCKS (myristoylated alanine rich protein kinase C substrate)
- PRELID2 (PRELI domain containing 2)
- PNISR (PNN interacting serine and arginine rich protein)
- USP3 (ubiquitin specific peptidase 3)
- AGFG1 (ArfGAP with FG repeats 1)
- GNAS (GNAS complex locus)
- ARHGAP29 (Rho GTPase activating protein 29)
- ACTG1 (actin gamma 1)
- TOP2A (DNA topoisomerase II alpha)
- RERE (arginine-glutamic acid dipeptide repeats)
- UQCRB (ubiquinol-cytochrome c reductase binding protein)
- RPS24 (ribosomal protein S24)
- ANKRD11 (ankyrin repeat domain 11)
- SRSF11 (serine and arginine rich splicing factor 11)
- SMAD3 (SMAD family member 3)
- RPS19 (ribosomal protein S19)
- CAPZA1 (capping actin protein of muscle Z-line subunit alpha 1)
- F3 (coagulation factor III, tissue factor)
- BZW1 (basic leucine zipper and W2 domains 1)
- RPL8 (ribosomal protein L8)
- SEPTIN7 (septin 7)
- TAX1BP1 (Tax1 binding protein 1)
- S100A6 (S100 calcium binding protein A6)
- RPL17-C18orf32 (RPL17-C18orf32 readthrough)
- NPEPPS (aminopeptidase puromycin sensitive)
- NUCKS1 (nuclear casein kinase and cyclin dependent kinase substrate 1)
- RPL31 (ribosomal protein L31)
- MAP1B (microtubule associated protein 1B)
- OGA (O-GlcNAcase)
- PLAUR (plasminogen activator, urokinase receptor)
- RPL12 (ribosomal protein L12)
- RPL36 (ribosomal protein L36)
- EPS8 (EGFR pathway substrate 8, signaling adaptor)
- MKI67 (marker of proliferation Ki-67)
- BPTF (bromodomain PHD finger transcription factor)
- NUFIP2 (nuclear FMR1 interacting protein 2)
- LIMS1 (LIM zinc finger domain containing 1)
- KDM3A (lysine demethylase 3A)
- TPT1 (tumor protein, translationally-controlled 1)
- GRB10 (growth factor receptor bound protein 10)
- NRIP1 (nuclear receptor interacting protein 1)
- CENPF (centromere protein F)
- ITCH (itchy E3 ubiquitin protein ligase)
- HAS2 (hyaluronan synthase 2)
- ERO1A (endoplasmic reticulum oxidoreductase 1 alpha)
- UBE2D3 (ubiquitin conjugating enzyme E2 D3)
- LOXL2 (lysyl oxidase like 2)
- KLF6 (KLF transcription factor 6)
- RPS21 (ribosomal protein S21)
- ARL6IP1 (ARL6 interacting reticulophagy regulator 1)
- HNRNPA2B1 (heterogeneous nuclear ribonucleoprotein A2/B1)
- FAM20C (FAM20C golgi associated secretory pathway kinase)
- SH3GLB1 (SH3 domain containing GRB2 like, endophilin B1)
- UBA6 (ubiquitin like modifier activating enzyme 6)
- SMURF2 (SMAD specific E3 ubiquitin protein ligase 2)

Set: Tucatinib_HS-578T
Tucatinib perturbation in HS-578T cell line (Tahoe Therapeutics)
